Organism: Mus musculus
Source: Enrichr library RNAseq Automatic GEO Signatures Mouse
Set type: genes differentially expressed between conditions of a GEO RNA-seq study

Up-regulated or higher (250):
Psmb8, Cd84, Prr13, Lgals1, Ptpn22, Mad2l1, Tent5a, Dnah8, Cpxm1, S100a10, Rgs5, Tspan32, Runx3, Mt2, Trem2, Ppp4c, Psd4, Ccr5, Cdca5, Rbpj, Mgl2, Cdca3, Fetub, Nme2, Retnlb,
Itgb7, Samsn1, Kif15, Mki67, Stat4, Syngr2, Ncapd2, Dennd1c, Eef1b2, H2-DMb1, Epx, Spp1, Nxpe1-ps, Sh3bgrl3, Nfkb2, Rpsa, Dclk1, H2az1, Ptpn7, Hebp2, Mcm5, Ctss, Psmb5, Tnfaip8, Ccl6,
C1qc, Kcnn4, Capg, Retnlg, Gata3, Fcgr3, Cmtm7, Psap, Aprt, Ptgir, Myo1g, Abhd8, Rplp0, Itgae, Nlrc3, Rps3a2, H2-Aa, Nherf1, Ccl8, Podnl1, Matk, Ccl22, Psat1, Ctsz, Brca1,
Ncf4, Chil3, Cfp, Clec4a2, Ccl24, Ocstamp, Rps20, Ccdc80, Cenpe, Adam8, Mgp, Tcf19, Ifngr2, Hmgb2, Nusap1, Gda, Acp5, Dok2, Atp6v1b2, Ccl9, Ccnf, Acsbg1, Neil3, Kif11, Ccnb1,
Skap1, Aqp9, Ckap2l, Gpr171, Jak3, Ccdc88b, Faah, Cd48, Foxm1, Tbxas1, Efhd2, F7, Rps7-ps3, Bub1b, Lig1, Aspm, Slc7a8, Tacc3, Tarm1, S100a4, Cdc20, Alox15, Batf3, Pcsk1, Itgb3,
Uhrf1, Vrk1, Ctsb, Pgk1, Ear6, Copz1, Kif4, Alox5ap, Cotl1, Tpx2, Cenpf, Il17rb, Cfi, Impa2, Eno1b, Pigr, Fam185a, Rab3il1, Slc5a1, Ear2, Bub1, Rnase2a, Mcm3, Spag5, Rinl,
Aurkb, H2-Eb1, Incenp, Glipr1, Chia1, Mmp12, Ccna2, Sftpd, C1qb, Gpx1, C3, Chdh, Tmed3, Prc1, Sec11c, C1qtnf6, Ccl11, Retnla, Ifi30, Hells, C1qa, Pstpip1, Cxcr6, Bcl2a1b, Glrx,
Znrf1, Gatm, Fcrl2, Nuf2, Clec4a3, Igf1, Dlgap5, Olfm1, St3gal4, Ppib, Mt1, Klk4, Cd63, Il1rl1, Rnf19b, Lmnb1, Cox5a, Ms4a6d, Lcp2, Asic3, Rrm2, Msx3, Dcaf15, Slc26a4, Prdx4,
Gm8730, Cd52, Cyba, Cenpa, Zap70, Sh2d2a, Cip2a, Lgmn, F10, Col6a5, Racgap1, Pdcd1lg2, Lpxn, Tnip3, Mcm6, Serpina3g, Kif22, Trpv2, Ramp1, C3ar1, Cstb, Ezh2, Ldha, Arg1, Serpina3n,
Top2a, Ctsk, Gnpda1, Sting1, Lgals3, Tmem176b, Hmmr, 1600014C10Rik, Syn1, Pole, Tmem14c, Fcgr2b, Gna15, Galnt12, Sytl1, Fgl2, Shcbp1, Ltb, Ak2, H2-DMa, Itgax, Icos, Whr1, Il33, Rgs1

Down-regulated or lower (250):
Wwp1, Sorbs3, Plxna4, Edn3, Aldh3b3, Tmod1, Ehd3, Taok2, Adgrl2, Limch1, Lamb3, Wnt10b, Cped1, Map4k3, Slc19a3, Gucy1b1, Ppp1r13b, Aldh6a1, Fgd5, Sema3e, Maob, Notch3, Phldb2, Caskin2, Foxf1,
Ppm1f, 6430548M08Rik, Myo1b, Gnao1, Prkci, Efnb2, Adamtsl3, Cpm, Itpkb, Tmem204, Tead1, Mme, Abca17, Scnn1g, Dusp3, Ank3, Ids, Spock2, Ccdc9b, Slc4a5, Tmcc3, Gria1, Faim2, Zscan26, Epb41l4b,
Clstn2, Cldn18, Cyp4b1, Lmntd1, Smad6, Slc16a11, Arap3, Hspg2, Alcam, Abi3bp, Fam193b, Scube2, Epc2, Fermt2, Klf15, Pdgfrb, Iqsec1, Acoxl, Dag1, Wwc2, Fndc1, Tmod3, Itga3, Trpc6, Emp2,
Fibin, Ltbp2, Cyth3, Sp3, Sema3b, Rin2, Cdk14, Lama3, Abcc3, Flt4, Tnfrsf19, C130074G19Rik, Rcan2, Garre1, Ednrb, Sec14l3, Flvcr2, Shank3, Ndst1, Slc22a23, Lrp5, Cdh5, Rasl12, Gid4, Mmp15,
Dusp7, Cdh16, Ppp1r9a, Nbeal1, Slc26a9, St3gal2, Fgfr2, Tnn, Kif26a, Dipk2a, Mtcl1, Trim3, Slc7a10, Arhgap23, Ecm2, Cdcp1, Plagl1, Pde8b, Tns2, Zeb1, Rtkn2, Cx3cl1, Plpp3, Tspan15, Lmbrd1,
Pigg, Col4a3, Gucy1a1, Magi1, Pcolce2, Sdc2, Cgn, Vegfd, Gfra1, Angpt1, Lipg, Kdr, Tspan12, Cdc42bpg, Clstn1, Twsg1, Col12a1, Cat, Slc38a4, Rnf141, Pja2, Bmp5, Slc29a1, Ppm1l, Ece1,
Mtss2, Crim1, Utrn, Serinc1, Itga6, Robo4, Ace, Lamc2, Plscr2, Specc1l, Abca5, Akap12, Fam174b, Fbxo30, Tacc2, Arhgap6, Egflam, Pon1, Epha1, Ltbp4, Arhgef26, Cav2, Ubxn2a, Angptl2, Vegfa,
Mbnl2, Abhd2, Thbs3, Hs2st1, Ptpn21, App, Rusc2, Spart, Qki, Ptprm, Zfta, Reck, Lats2, Olfml2a, Spry1, 1810010H24Rik, Tns3, Gfod1, Maml3, Dennd3, Gstm1, Spred2, Cpt1a, Ltbp3, Sema3g,
Efnb1, Rftn2, Cavin2, Wasl, Sema3a, Nedd4l, Cyp2f2, Calcoco1, Aplp2, Mef2a, Col4a5, Gramd2a, Npr2, Aplnr, LHFP, Fgfr4, Tpcn1, Crk, Cdh13, Sort1, Iqsec2, Ocln, Scnn1b, Sbf2, Ptges3-ps,
Wwtr1, Lgi2, Fgf1, Epb41l3, Wwc1, Vtn, Itga8, Smurf2, Eps8l2, Arhgef28, Lyz1, Robo2, Pald1, Tbkbp1, Kcnc3, Mical2, Col4a4, Camsap2, Col23a1, Tanc1, Tspan18, Slc1a2, Prkch, Chrdl1, Magi3

Gene set: Characterization Instanasal Il-33 Challenge GSE147235 1
Study: GSE147235
